Organism: Homo sapiens
Source: Harmonizome dataset LINCS L1000 CMAP Chemical Perturbation Consensus Signatures
Set type: small molecule perturbation
Association: gene-small molecule associations by differential expression of gene following small molecule perturbation
Measurement: gene expression by L1000 assay

Increased expression (217):
GADD45B, UFM1, MTUS1, SGCE, ALDH3B2, MMP11, ATF6B, ERBB3, PCLO, PXMP4, TPD52, CHCHD7, PRELID3B, PTPRK, MT1E, PPCS, NPY6RP, PLK3, TIMM23, EML4, PRSS12, HRK, WNT16, LGALSL, PRPF39,
TFCP2L1, RRAS2, PNPO, MTARC2, RSRC1, GFUS, NOAZFP, SLC35F6, KCNC3, TBC1D8, NME1, RMND1, LACTB2, GOLGA2P5, NUTF2, DDX18, ZNF195, MAN2B1, EPHB4, CACNB1, DNAJC22, CYB561, ARHGAP29, PRR15L, FGFR2,
TOMM22, EXT1, SCNN1G, PEG10, GPX1, MXD3, SLC5A5, FAM193B, PGRMC1, TRIM5, AMZ2, UQCC1, ARMC9, COMMD9, SDC3, PIK3IP1, POLR2D, WWC1, NAP1L1, AKR1A1, GSTA4, AKIP1, PDE6D, LIMS1, ARHGEF10,
MID1IP1, RARRES1, LDB1, HSBP1, EIF3M, RNF7, TMEM14A, COPS7B, TSN, CTNNB1, F12, TUBA4A, PCMTD2, FAM76A, MIS18A, ZC3H15, MMACHC, IKZF5, CDK6, NEIL1, CD9, GNG12, GSTA3, HNRNPL, TAF1C,
IFITM2, SERPINB9, MAP3K12, INSIG2, HOXB9, MICAL1, MT1HL1, CXADR, SYNGR2, RPSA, IL15, FAM114A1, FLT3LG, F2R, PRKAG2, SIGIRR, TM4SF4, CD52, CASZ1, RBM3, FRMD4A, PLA1A, SSR3, BMPR2, NXT1,
CTDSPL, GATM, GMFG, FN1, GNG3, ZNHIT3, SP100, ZNF277, YBX3, H2BC5, MTX2, PGAP4, SUPV3L1, RTL8A, RANBP17, SERHL2, SAV1, NTM, APOC1, HOXB7, IFITM3, MRPL23, IFNGR2, PEPD, FAM86C1P,
HOPX, PDZD2, ETV5, BDNF, CNGB3, SLC16A6, PPP1CB, FKBP1A, PECR, NBEAL2, ACVRL1, COA3, SMPD2, POLDIP2, CIAO1, ACP1, TRIM31, ABCD3, GINS1, CEP70, SLURP1, RNASEH2A, LHX6, SDHC, APAF1,
EDA2R, CDKN2A, STON1, EFNA3, DSCC1, EPPK1, UBASH3A, PMS2P5, SPOP, H2AC13, RNF141, FDXR, TMEM134, MGST2, RIMBP2, GATB, RWDD2B, ACSF2, TOLLIP, AP1S1, MYO15B, PMPCB, BICDL1, SNRPB2, LPP,
TMOD3, RAB40B, FABP5, DDT, DNAL4, DCXR, GPX4, PCNX2, TTLL3, MPV17, UPB1, EXOSC8, LAPTM4A, PREP, RAB30, PTCH2, STK16

Decreased expression (376):
HGFAC, IFNW1, SLC2A4, KCNC2, ZNF609, PLCXD1, IMPG1, PPP1R11, SH3GL2, PPBPP2, TBX4, H2BC12, GYPE, F11R, NMBR, NUDT7, TAS2R16, PRDM10, H2BC13, SRPRA, SPATA2, TNN, RAVER2, PDE1B, OR7A10,
P2RY13, OR6A2, MS4A2, PRDM4, LALBA, CTAGE1, DGCR5, OR2F2, ZNF135, ZNF236, GATA1, UPK1A, VPS50, FMOD, HIC2, MAP3K7, CDK13, IFT74, TOP1, URGCP, MSANTD2, NYX, MGAT4C, MAML3, CYRIA,
B4GALT3, GNRHR, CFAP43, EXOC6B, LPGAT1, SIGLEC6, IFNA16, SELP, MAN2A2, ZNF24, PAPPA2, FCGR1A, BEGAIN, LRP4, CELF3, KIT, OR11A1, ADCY10, CDYL, GYPA, PI4KB, BYSL, TUBGCP4, CHRM2, XCR1,
IL4R, ENDOG, MROH9, TAL1, TREML2, BMP5, TAP1, GJA4, LUZP1, ST7, ZNF592, PVT1, INTS6, USP20, PDZD7, LAMC2, GAN, RPLP0, LCOR, ADRA2A, SETBP1, ARSB, ATP5F1A, CEACAM3, LIM2,
BRS3, TIMM17B, ZNF672, GCK, CRHR1, MPIG6B, HERC4, ADAMTS7, XIAP, EFNA1, TAS2R1, MTOR, NSUN7, ABCF1, TAF5, HAND2, MANF, CALCB, TNMD, TLK2, ST18, ANKRD34C, HAS2, NMT1, USP2,
C6orf47, GABRG3, KIF20B, NACA4P, KNOP1, NR5A1, ALMS1, ULK4, HBZ, CUZD1, NOX5, HBBP1, PPP2R5D, SIK2, BAIAP2L2, AREG, ATP2C1, CORO2B, ARHGAP11A, OTOR, PDX1, FUT9, PLEKHG3, NFRKB, ZNF157,
CHD8, GRIN2B, CELA2B, KLHL18, ZNF254, KIF24, GNE, RBM14, NALF1, DIAPH3, ENTPD3, RPS27, CRYGB, OR1A2, ARHGAP19, ZNF510, SOX2, EPS15L1, DFFB, MAML1, FSCN1, ZNF287, SYCE1L, DPT, NKX2-1,
KERA, GREB1, AQR, POLR3B, RBM19, MTMR10, ZNF695, RPA4, OGN, DGKI, ZNF835, INTS5, DLGAP1, AFG2B, SETD1B, OR10H3, FNBP1, SRF, MSL3, FASLG, KBTBD2, CD177, TAP2, DCAF1, RIC8B,
GNRH1, GOSR1, TUBB6, ALAS2, TM9SF2, DIO3, PI3, DGS2, NPVF, CST4, ACTL8, CENPE, TCN1, TMPRSS11E, CNOT1, MPI, BRD7P3, RNF111, WNT2B, NHLH1, GNAT3, REN, NFKBIL1, TRMT44, PIK3R4,
GPR153, GP5, GMEB1, SOX17, BPESC1, RHD, SEPTIN7, S1PR2, IL18R1, TIAM2, BTN1A1, TLR6, ADD1, FAXDC2, FECH, RING1, TOB2, PHTF1, ITPKB, USB1, KCNB1, INS, ADGRG3, FGR, OMD,
NCSTN, MMP9, WAPL, CEP85, AGTR2, CSN2, JAK2, PIK3CB, HBQ1, RRN3, MARK3, INTS3, PTH, SALL1, CDC42EP2, ZNF271P, MCF2L2, SEMA6D, MIA2, NIN, MYO7B, PBRM1, TNFAIP6, FOXJ2, MED27,
SPICE1, SEC16A, EML1, CD84, APC, ZNF117, BEAN1, GDAP1L1, PUS3, RPL30, OR3A3, CCDC71, SERPINB13, TRAK2, B3GALT1, PSIP1, CLBA1, FH, TDRKH, CASS4, SUN2, NIBAN1, TPSAB1, GPRC5D, TRIM58,
SPTA1, NKX2-2, CENPI, JCAD, AGPAT1, SLC67A2, ELF4, CNOT4, CLTCL1, DDX43, RNPS1, ZNF143, MATN3, TSHB, SMCHD1, DHX30, PQBP1, CHFR, MED22, PGLYRP1, ITGA2B, GALNT1, SYNCRIP, AGO4, DCX,
RABIF, TTC28, ATF5, KIAA1614, SART3, SVIL, DSC2, PLEKHA8P1, BRAP, IFNA2, SAFB, PER2, CSF2RB, NPHP4, ZNF84, ZBTB7A, MMP12, RPS13, IGF2R, ADCYAP1, UPK3A, CEP192, KCNB2, SLC25A37, KLF3-AS1,
KMT5B, LRP8, ZFC3H1, DRD5, PAPOLB, HOXD11, MCM9, EPB42, CYP24A1, SELE, SLC22A13, ZNF197, TRIM27, SIK3, IL18RAP, PPP2R2A, MAGEB3, PGR, CLCA3P, ACAD8, GINS3, CXXC1, PRY, AMPD1, CNNM4,
WARS1

Gene list: BRD-K01237500
